MAP2K6 knockdown 96h HA1E
Homo sapiens, Enrichr library L1000 Kinase and GPCR Perturbations

Set type: genes differentially expressed after knockdown, knockout, mutation or overexpression of the named gene
Resource: https://clue.io/

Up-regulated or higher (300):
ARHGDIA, TF, HTR1B, CTAGE1, STX7, FBXW4, SEC14L3, HAO1, HSPA12A, GRM5, PCDHA9, PHKA1, GRTP1, MOB3B, CORT, TRIM10, AIF1, CYP2D6, FOXJ1, VAX2, APOO, PCDHB6, CGA, GPR75, EXTL1,
MPP3, ZNF778, NME7, SNAPC3, ZKSCAN3, KLF17P1, SOX5, IMP4, PDE1B, USP27X, NCOA3, ZNF573, AQP5, GABRB2, ZFR, GPR88, LMTK2, UBXN1, BCO1, RBM4B, AMPD3, RCBTB1, CCT8L2, PGAP4, OFD1,
HRH2, HFE, NEK9, FLT1, GMNN, NAP1L2, NFASC, CYP2C19, SPAM1, ATP2B2, OTC, C3orf36, HP, PACC1, PCDH12, ITGB1, NBEA, FOS, EPM2A, CHMP5, NPPA, G6PC2, EFNA2, ASMTL-AS1, CYP19A1,
PRKAB2, ARHGEF38, ATP1B2, ATP1A2, DYRK3, RBP4, ARMCX3, TAF1, CEP97, TUBG2, POU2F2, ADAM2, HOXD12, MAP7, SSH3, GAPDH, PITPNM3, TNN, TULP2, LOC100287590, INTS7, KLHL12, ZNF804A, FBXW10B, GABRB1,
IQSEC2, SIGLEC8, KRTAP2-4, MON1B, TXNL4B, ARMH3, FAM13C, EGF, ATXN3, RASAL2, LMBRD1, HCAR3, ATP4B, CFAP46, SEMA3B, TRIP11, OR3A3, SLC6A2, EFR3B, CBARP, KIF25, ARL2BP, CDK17, ABCC5, QKI,
GAGE1, KCNA1, CYP2C8, CEP104, ZNF80, RAP2B, H3C10, BOLA1, RHCE, FNDC11, ADGRB3, CCDC93, SPATA6L, SLC14A2, MMP27, MMACHC, NR1H2, MC3R, TEX13B, PHACTR2, ENOX2, TAS2R14, GNAI1, MRPL41, CAPN2,
MSI1, KCNQ2, GINS2, NDST2, CELA2B, TP53BP1, GLRB, EPHA3, INHBA, EGR1, RPGRIP1, LOC100093698, NEU3, HTN1, DBT, HS6ST1, WAC, MUC7, PRAMEF12, MLLT1, PTPN1, LINC02249, ZC3H14, TAAR3P, GPD1,
FEM1B, DMC1, BLK, EPS8L2, DNAAF5, CHRNA4, SAA3P, HOXB8, KIR3DL3, AVPR1A, POLG, NBR2, CDH10, CEND1, TIAM2, KLHL29, SPA17, MYO7B, POLG2, DHRS2, NOS3, EPS8L1, LATS1, SLC9A7, ZNF224,
CYP2B6, SLC25A14, LRRN2, ZC2HC1C, KHDRBS2, OR11A1, RREB1, SCN8A, KNL1, HTN3, QPCT, AGAP2, ALDH1L1, CEP41, CLN8, LLPH, PHLPP2, ZNF787, COLEC10, MTMR8, ANGPT4, SLA, INSL6, RRAS, SIK2,
SLC6A12, ACKR5, KCNE1, IST1, FNDC4, BCL10, TMEM143, NPY4R, COPG2IT1, LHX3, IL12RB1, VAC14, PEX5L, FAM215A, ZCWPW1, FKBP6, MDH1, YES1, FOXA2, GOLGA6A, KEAP1, PPP2R2B, ID2, CDK5R1, LOC100127886,
NUP153, FAM174B, FAM224A, SLC9A1, PLA2R1, EEA1, WNT2B, RAB3GAP2, SPINK2, COQ8B, DISC1, SOX15, LOC257152, SHH, ZC3H7B, TCEAL1, CARD14, NR6A1, SYT12, SEMA4F, PRR34, GRM4, NLGN3, H2BC12, LOC441204,
KPNA5, CTAGE11P, PHYHIP, MTOR, SOX2, EBI3, TM4SF5, ASB1, R3HCC1L, ZC2HC1A, KCNK13, FCER2, WWP2, SPINT3, PDHA2, RASA2, NTN3, SSRP1, IGSF9B, FBP2, MCTP1, SYN3, JAG1, KLF11, INPP4A

Down-regulated or lower (300):
PMS2P1, ASIC3, ENOX1, FARSA, MRM2, GRIN2C, GFER, CENPQ, ZSCAN16, LBR, SDHAF3, TEDAR, RNH1, TRPV5, ZMPSTE24, LIN37, C6orf120, KIF5A, STAMBPL1, PLA2G3, STMN1, ATF5, LOC100128640, UGGT1, EFHD2,
TRIM62, GTPBP10, NRBP1, SMO, NDUFS4, DRD3, ZNF35, CDK13, CNNM3, SCNN1G, SUPT3H, SENP3, CDHR2, TMSB15B, GDF5, JMJD7, TUBA1A, COL4A3, IGHG1, XCR1, PBRM1, KIT, FGFR4, TLL1, UNC93A,
PRELP, CCDC92, ITGAE, DDAH1, CEACAM4, ZIC4, UNC45A, NMBR, RALGPS1, CCN1, LOC79999, SLC49A3, IMPG2, STX17, ROR1, CLIC4, TSPAN32, TAGLN, FDFT1, IRS1, RPS28, CDH20, SREK1, ZNF646, SLC8A1,
TAPT1, DCAF8, PHF24, OGFOD2, ZNF197, RBMY2FP, CNOT8, MYL6B, CAPN10, ALOXE3, WDR6, LOC57399, VENTXP1, SLC11A2, PFDN1, SLC6A20, EVA1B, SHPK, PAIP1, HSPA1L, TLCD3A, MCM5, MRPS18C, PYCR1, ANP32A,
SCUBE3, IFNA5, SLC15A1, DCLRE1B, CTPS2, LORICRIN, LRAT, ALOX12B, RPL7A, ZFC3H1, AMELX, LTC4S, MFF, DNMT1, RET, FASTK, LRRFIP2, ATP1B4, ANKRD36BP2, DIAPH2-AS1, SUPT20H, LOC145678, KLF1, LTBP2, IFNA6,
CRYBA1, DRC11, GTSE1, PMS2P5, ERBB2, ZBTB40, BAZ2B, MALT1, USH2A, USP6NL, ZSCAN32, PSORS1C1, MROH9, TRBC2, BTD, TM9SF1, PKNOX1, TYRO3, CRCP, GDNF, CACTIN, CUEDC2, CRLF3, LOC100506571, FLT3LG,
DGUOK, PRRG3, MS4A5, MSN, SF3B3, COMMD9, APOE, TSGA10, NYNRIN, IL3, MYBL2, ASAP3, CAPN11, SSBP1, HTR1D, EHMT1, TBKBP1, MBD3, CYP2W1, SH3BP1, SDC1, NUBP2, ZBTB7C, KCNK7, DDX56,
REXO4, KLRC4, ADAM20, EXO1, H2BC8, GPR50, TOR1A, CD1C, PIN1P1, MTMR4, DLL3, HMHB1, SETMAR, LRRC37A4P, RAPSN, FLJ11710, GLT8D2, SLC30A5, POLR3D, C5AR2, CD320, LRP10, OR12D2, CCL25, CENPN,
CIAO1, LOC730227, IPO4, ZNF263, TTC21B, EXOSC1, SH3TC2, LMAN1L, NCR3, UPF2, PRCP, MRPL48, WAS, ANGPTL3, ALG12, CACNA2D3, CASR, CEMIP2, KIF24, CDC6, KDM4D, IL4, SLCO1B1, TTC23, CCN2,
ARIH2, TREX1, PSMD9, TIAM1, KCNJ6, RPS17, KLF3-AS1, PPIAL4A, LOC730101, RPL27, REG1CP, ESYT1, NEK1, FOXE1, REEP2, TPM1, AGMAT, ADAM15, TEX41, DCAF11, PBXIP1, RDH8, CD86, HMG20B, PDC,
EBF2, WNT8B, MCC, CPLANE1, ELAC1, IL21, TUBG1, ASMT, FBRS, WDR59, ANKRD34C, RAB35, SZT2, PHLDB1, THOC7, PROC, KCNJ12, TMEM214, MLNR, BDNF, VAV3, NAA80, TMEM115, FOXM1, CDK1,
TDRKH, CNGB3, TROAP, DDX47, EMC3, KAZALD1, SNTB1, POLL, VIM, CFHR5, DDX41, ADGRE3, ONECUT1, KIF15, HS3ST3B1, DBN1, F11, DLGAP1, MTNR1B, DSG1, DCAF15, ADRA1A, PTOV1, MYO9A, DCTD
